Set: Aliskiren_A-427
Species: Homo sapiens
Database: Harmonizome dataset Tahoe Therapeutics Tahoe 100M Perturbation Atlas
Description: Aliskiren perturbation in A-427 cell line (Tahoe Therapeutics)
Set type: drug perturbation
Association: gene-drug perturbation associations by differential expression of gene following drug perturbation
Measurement: gene expression by RNA-seq

Increased expression (100):
HSP90AB1, SCD, ALDH1A1, NLGN1, HSP90AA1, VIM, YAP1, DST, HSPD1, SLC2A3, ANXA1, MBNL1, HERC4, HMGA2, MMP12, XPO1, ITGB1, ERRFI1, IGF2BP3, HSP90B1, PABPC1, NIPBL, ERO1A, RBM39, NHSL1,
PPP6R3, PTGES3, HNRNPU, PITPNC1, ZNF638, USP34, DIP2B, FXR1, DYNC1H1, ROBO2, MACF1, TBC1D5, HNRNPA2B1, PCBP2, TOP2A, PCDH9, KIF5B, NFAT5, PEG10, PRKDC, P4HA1, KMT2E, MKI67, SSH2, HSPA9,
GSK3B, PRELID2, YWHAZ, LRPPRC, EIF4A2, KTN1, SPATS2, SPAG9, WWOX, H1-0, VMP1, PUM2, CSNK1A1, SPTBN1, EIF4G1, ZNF148, ZSWIM6, SMG1, CANX, TRIO, RAB1A, MED13L, ERC1, PAFAH1B1, MGAT4C,
USP9X, PSMD2, ACTR2, TNRC6B, TBL1XR1, SLC38A1, HSPH1, BRD2, JMJD1C, PHACTR4, BIRC6, AFF4, NRDC, HSPB1, VPS8, FUS, AHNAK, SEMA3C, GNAS, ADIPOR2, ASH1L, INTS6, TAF15, HSPA8, PAPOLA

Decreased expression (100):
- AREG (amphiregulin)
- SEMA3A (semaphorin 3A)
- SLC38A2 (solute carrier family 38 member 2)
- DPYD (dihydropyrimidine dehydrogenase)
- RPL11 (ribosomal protein L11)
- TMSB10 (thymosin beta 10)
- RPS12 (ribosomal protein S12)
- RPL37 (ribosomal protein L37)
- RPS2 (ribosomal protein S2)
- RPL26 (ribosomal protein L26)
- ZBTB20 (zinc finger and BTB domain containing 20)
- RPS27A (ribosomal protein S27a)
- RPL37A (ribosomal protein L37a)
- EGR1 (early growth response 1)
- RPS3 (ribosomal protein S3)
- ERBB4 (erb-b2 receptor tyrosine kinase 4)
- TPT1 (tumor protein, translationally-controlled 1)
- RPL12 (ribosomal protein L12)
- RPS13 (ribosomal protein S13)
- RPL17-C18orf32 (RPL17-C18orf32 readthrough)
- GAPDH (glyceraldehyde-3-phosphate dehydrogenase)
- RPS21 (ribosomal protein S21)
- NR5A2 (nuclear receptor subfamily 5 group A member 2)
- RPL23 (ribosomal protein L23)
- RPL27 (ribosomal protein L27)
- RPS6 (ribosomal protein S6)
- RPLP2 (ribosomal protein lateral stalk subunit P2)
- MYL12A (myosin light chain 12A)
- RPS24 (ribosomal protein S24)
- SBF2 (SET binding factor 2)
- ANKUB1 (ankyrin repeat and ubiquitin domain containing 1)
- RPL34 (ribosomal protein L34)
- NABP1 (nucleic acid binding protein 1)
- EHBP1 (EH domain binding protein 1)
- RPL9 (ribosomal protein L9)
- BOD1L1 (biorientation of chromosomes in cell division 1 like 1)
- RPS23 (ribosomal protein S23)
- PHF14 (PHD finger protein 14)
- CCN2 (cellular communication network factor 2)
- CMIP (c-Maf inducing protein)
- MTAP (methylthioadenosine phosphorylase)
- PDCD5 (programmed cell death 5)
- BCHE (butyrylcholinesterase)
- RPS17 (ribosomal protein S17)
- ZNF804A (zinc finger protein 804A)
- RPL5 (ribosomal protein L5)
- MYL12B (myosin light chain 12B)
- RTN4 (reticulon 4)
- RABGAP1L (RAB GTPase activating protein 1 like)
- NLN (neurolysin)
- RACK1 (receptor for activated C kinase 1)
- RPLP0 (ribosomal protein lateral stalk subunit P0)
- ANKRD12 (ankyrin repeat domain 12)
- RPS19 (ribosomal protein S19)
- NCEH1 (neutral cholesterol ester hydrolase 1)
- UBE2E2 (ubiquitin conjugating enzyme E2 E2)
- RPS27 (ribosomal protein S27)
- PRR16 (proline rich 16)
- RPS14 (ribosomal protein S14)
- NME2 (NME/NM23 nucleoside diphosphate kinase 2)
- SFPQ (splicing factor proline and glutamine rich)
- CALD1 (caldesmon 1)
- MARCHF4 (membrane associated ring-CH-type finger 4)
- NFE2L2 (NFE2 like bZIP transcription factor 2)
- CHCHD2 (coiled-coil-helix-coiled-coil-helix domain containing 2)
- COX4I1 (cytochrome c oxidase subunit 4I1)
- SLC25A3 (solute carrier family 25 member 3)
- ITGBL1 (integrin subunit beta like 1)
- EIF3M (eukaryotic translation initiation factor 3 subunit M)
- RASAL2 (RAS protein activator like 2)
- PSMA7 (proteasome 20S subunit alpha 7)
- PHLDA1 (pleckstrin homology like domain family A member 1)
- SLC25A5 (solute carrier family 25 member 5)
- RPS7 (ribosomal protein S7)
- RPL36A (ribosomal protein L36a)
- DDAH1 (dimethylarginine dimethylaminohydrolase 1)
- GCG (glucagon)
- UQCRB (ubiquinol-cytochrome c reductase binding protein)
- FOXK2 (forkhead box K2)
- RIMKLB (ribosomal modification protein rimK like family member B)
- WWC2 (WW and C2 domain containing 2)
- MRPL3 (mitochondrial ribosomal protein L3)
- VCL (vinculin)
- EPB41L5 (erythrocyte membrane protein band 4.1 like 5)
- RPL7A (ribosomal protein L7a)
- RPL35A (ribosomal protein L35a)
- TOMM7 (translocase of outer mitochondrial membrane 7)
- NKTR (natural killer cell triggering receptor)
- WDR33 (WD repeat domain 33)
- EIF1 (eukaryotic translation initiation factor 1)
- BIRC2 (baculoviral IAP repeat containing 2)
- UBE2D2 (ubiquitin conjugating enzyme E2 D2)
- SS18 (SS18 subunit of BAF chromatin remodeling complex)
- ARL5B (ARF like GTPase 5B)
- SUB1 (SUB1 regulator of transcription)
- DACH1 (dachshund family transcription factor 1)
- PCNX4 (pecanex 4)
- MAN2A1 (mannosidase alpha class 2A member 1)
- PPP3CB (protein phosphatase 3 catalytic subunit beta)
- SEH1L (SEH1 like nucleoporin)
